# naproxen-1828

Organism: Homo sapiens
Source: Harmonizome dataset CMAP Signatures of Differentially Expressed Genes for Small Molecules
Set type: small molecule perturbation
Association: gene-small molecule associations by differential expression of gene following small molecule perturbation
Measurement: gene expression by microarray

Increased expression (100):
AAAS, ABCA1, ABCA2, ABCB6, ACACB, ADCY1, AKR1C2, AMDHD2, AMFR, AP1S1, ASH1L, ATP10D, ATP6V1D, B3GNT4, BCL11A, BEX4, BICD1, BMP2, C1orf105, C1orf35, CALML3, CASP10, CCDC88A, CDH6, CDK3,
CISH, CNOT4, COBLL1, CXCL12, DEPDC5, EGFR, EIF4B, EPOR, FAM222B, FGF1, FMO4, FNBP1, FOXN3, GPR3, GRIP2, H3C8, HOXC8, HRG, IGF1R, IL6ST, ISG20L2, ITGB5, KCNJ8, LRP6, MAP3K7CL,
MAPK8IP3, MFNG, MRTFA, MTHFR, MUC3B, MXD4, MYL10, MYOZ1, NCOA3, NUDT11, PADI1, PEX26, PHF20, PIAS1, PLK3, PRR15L, PSMB9, PTGER3, PTGES, RAB11B, RAI2, RDH11, RUNX1, S1PR1, SARS2,
SEL1L, SF1, SLC11A2, SPTB, STUM, SURF1, SYN2, SYNJ1, TBC1D30, TBC1D4, TCAF1, TCF3, TJP3, TLN2, TXNRD3, USF2, VGLL3, WDTC1, WNT2, ZCCHC4, ZNF236, ZNF552, ZNF609, ZNF629, ZNF75D

Decreased expression (98):
- ACSF2 (acyl-CoA synthetase family member 2)
- ACTG2 (actin gamma 2, smooth muscle)
- AP4M1 (adaptor related protein complex 4 subunit mu 1)
- ARF5 (ARF GTPase 5)
- ASTE1 (asteroid structure-specific endonuclease 1)
- ATP8B1 (ATPase phospholipid transporting 8B1)
- BCKDK (branched chain keto acid dehydrogenase kinase)
- BRIP1 (BRCA1 interacting DNA helicase 1)
- BSCL2 (BSCL2 lipid droplet biogenesis associated, seipin)
- BSG (basigin (Ok blood group))
- BTBD2 (BTB domain containing 2)
- CFD (complement factor D)
- CHAC1 (ChaC glutathione specific gamma-glutamylcyclotransferase 1)
- CHMP6 (charged multivesicular body protein 6)
- CHMP7 (charged multivesicular body protein 7)
- CIAO3 (cytosolic iron-sulfur assembly component 3)
- CLIP2 (CAP-Gly domain containing linker protein 2)
- CNPY3 (canopy FGF signaling regulator 3)
- CRABP2 (cellular retinoic acid binding protein 2)
- DDX54 (DEAD-box helicase 54)
- DPM2 (dolichyl-phosphate mannosyltransferase subunit 2, regulatory)
- EFNA3 (ephrin A3)
- ETAA1 (ETAA1 activator of ATR kinase)
- FBXL6 (F-box and leucine rich repeat protein 6)
- FKBPL (FKBP prolyl isomerase like)
- FPGS (folylpolyglutamate synthase)
- FZD8 (frizzled class receptor 8)
- GATC (glutamyl-tRNA amidotransferase subunit C)
- GINS4 (GINS complex subunit 4)
- GLI3 (GLI family zinc finger 3)
- GTF2F2 (general transcription factor IIF subunit 2)
- HAUS6 (HAUS augmin like complex subunit 6)
- HDAC7 (histone deacetylase 7)
- HMBOX1 (homeobox containing 1)
- HSD17B7 (hydroxysteroid 17-beta dehydrogenase 7)
- INF2 (inverted formin 2)
- INTS11 (integrator complex subunit 11)
- ISYNA1 (inositol-3-phosphate synthase 1)
- KIAA0894
- KIZ (kizuna centrosomal protein)
- LHX6 (LIM homeobox 6)
- LRFN4 (leucine rich repeat and fibronectin type III domain containing 4)
- LRRC37A2 (leucine rich repeat containing 37 member A2)
- MAST3 (microtubule associated serine/threonine kinase 3)
- MB (myoglobin)
- MMS19 (MMS19 cytosolic iron-sulfur assembly component)
- MOGS (mannosyl-oligosaccharide glucosidase)
- MTHFD2L (methylenetetrahydrofolate dehydrogenase (NADP+ dependent) 2 like)
- MYO1D (myosin ID)
- NOL6 (nucleolar protein 6)
- NPM3 (nucleophosmin/nucleoplasmin 3)
- NRBP1 (nuclear receptor binding protein 1)
- NUPR1 (nuclear protein 1, transcriptional regulator)
- P3H4 (prolyl 3-hydroxylase family member 4 (inactive))
- PDK1 (pyruvate dehydrogenase kinase 1)
- PHKG2 (phosphorylase kinase catalytic subunit gamma 2)
- POLD1 (DNA polymerase delta 1, catalytic subunit)
- POLD4 (DNA polymerase delta 4, accessory subunit)
- POLR2J2 (RNA polymerase II subunit J2)
- PPBP (pro-platelet basic protein)
- PPP2R2D (protein phosphatase 2 regulatory subunit Bdelta)
- PPRC1 (PPARG related coactivator 1)
- PTK6 (protein tyrosine kinase 6)
- RASSF1 (Ras association domain family member 1)
- RBM38 (RNA binding motif protein 38)
- RBM42 (RNA binding motif protein 42)
- RNF25 (ring finger protein 25)
- RPGR (retinitis pigmentosa GTPase regulator)
- S100A4 (S100 calcium binding protein A4)
- SETMAR (SET and mariner transposase domain methyltransferase)
- SIPA1 (signal-induced proliferation-associated 1)
- SLC25A23 (solute carrier family 25 member 23)
- SLC35C1 (solute carrier family 35 member C1)
- SLC3A2 (solute carrier family 3 member 2)
- SLC41A3 (solute carrier family 41 member 3)
- SNAPC2 (small nuclear RNA activating complex polypeptide 2)
- SNRNP35 (small nuclear ribonucleoprotein U11/U12 subunit 35)
- SPAG4 (sperm associated antigen 4)
- STARD13 (StAR related lipid transfer domain containing 13)
- STX5 (syntaxin 5)
- SUGP1 (SURP and G-patch domain containing 1)
- SYNPO (synaptopodin)
- TARBP2 (TARBP2 subunit of RISC loading complex)
- TH (tyrosine hydroxylase)
- TRMU (tRNA mitochondrial 2-thiouridylase)
- TRPC4AP (transient receptor potential cation channel subfamily C member 4 associated protein)
- UBE2O (ubiquitin conjugating enzyme E2 O)
- UBXN8 (UBX domain protein 8)
- ULBP2 (UL16 binding protein 2)
- WDR18 (WD repeat domain 18)
- XAB2 (XPA binding protein 2)
- XPC (XPC complex subunit, DNA damage recognition and repair factor)
- ZMAT5 (zinc finger matrin-type 5)
- ZNF160 (zinc finger protein 160)
- ZNF267 (zinc finger protein 267)
- ZNF430 (zinc finger protein 430)
- ZNF654 (zinc finger protein 654)
- ZSCAN31 (zinc finger and SCAN domain containing 31)
